LJP005 HS578T 24H-erlotinib-10
Homo sapiens, Enrichr library LINCS L1000 Chem Pert

Set type: genes differentially expressed after treatment with a drug or compound
Resource: https://clue.io/

Up-regulated or higher (47):
- ADA (adenosine deaminase)
- AHCYL1 (adenosylhomocysteinase like 1)
- ALOX5AP (arachidonate 5-lipoxygenase activating protein)
- ANK2 (ankyrin 2)
- BEX4 (brain expressed X-linked 4)
- CA12 (carbonic anhydrase 12)
- CD99 (CD99 molecule (Xg blood group))
- CDC42BPA (CDC42 binding protein kinase alpha)
- CDH11 (cadherin 11)
- CLC (Charcot-Leyden crystal galectin)
- CPA3 (carboxypeptidase A3)
- DAPK1 (death associated protein kinase 1)
- DCN (decorin)
- EEF1A2 (eukaryotic translation elongation factor 1 alpha 2)
- EFHD1 (EF-hand domain family member D1)
- GLS (glutaminase)
- GMFG (glia maturation factor gamma)
- GNAI1 (G protein subunit alpha i1)
- GPNMB (glycoprotein nmb)
- GSDME (gasdermin E)
- HLA-E (major histocompatibility complex, class I, E)
- HPGD (15-hydroxyprostaglandin dehydrogenase)
- IDS (iduronate 2-sulfatase)
- ITM2A (integral membrane protein 2A)
- JCHAIN (joining chain of multimeric IgA and IgM)
- LPAR1 (lysophosphatidic acid receptor 1)
- LUM (lumican)
- MAOA (monoamine oxidase A)
- MBP (myelin basic protein)
- MME (membrane metalloendopeptidase)
- MYO6 (myosin VI)
- NDN (necdin, MAGE family member)
- NEFL (neurofilament light chain)
- NLRP2 (NLR family pyrin domain containing 2)
- NUPR1 (nuclear protein 1, transcriptional regulator)
- PAWR (pro-apoptotic WT1 regulator)
- PDGFRA (platelet derived growth factor receptor alpha)
- PSD3 (pleckstrin and Sec7 domain containing 3)
- PTPN13 (protein tyrosine phosphatase non-receptor type 13)
- SCUBE2 (signal peptide, CUB domain and EGF like domain containing 2)
- SPINT2 (serine peptidase inhibitor, Kunitz type 2)
- SRC (SRC proto-oncogene, non-receptor tyrosine kinase)
- SST (somatostatin)
- STC2 (stanniocalcin 2)
- SULT1C2 (sulfotransferase family 1C member 2)
- TPM4 (tropomyosin 4)
- WASL (WASP like actin nucleation promoting factor)

Down-regulated or lower (49):
AQP3, C3, CAMK2N1, CAPN1, CCNA2, CCR2, CDC5L, CFB, CLU, CMAS, COQ8A, CP, CRIP2, EGR1, ERGIC2, FOXM1, GOLT1B, HLA-DQB1, IGFBP5, INTS13, ITPR2, KRT7, LAP3, LMNB1, LRRC59,
MANSC1, MCM4, MED21, MUC1, NEK2, NFIB, PHLDA1, PI3, PLA2G2A, PROM1, PYROXD1, RARRES1, RECQL, S100P, SDC2, SLC16A3, SLPI, SMC1A, STC1, TAGLN, TCF4, THBS1, TUBB3, TUBB4B
